Gene set: Cisapride-250 mg/kg in Corn Oil-Rat-Heart-3d
Species: Rattus norvegicus
Database: Enrichr library DrugMatrix
Set type: genes differentially expressed in rat or human cells and tissues after a compound
Resource: https://ntp.niehs.nih.gov/drugmatrix/

Up-regulated or higher (329):
Abra Acly Acsl1 Acta2 Actn2 Agl Akr1a1 Alpk3 Anapc5 Anp32a Anp32e Anxa1 Anxa5 Arf4 Arhgap21 Arid2 Arl6ip5 Arl8b Atad1 Atf3 Atp1b1 Atp1b3 Atp5f1c Atp5f1d Atp5mc1
Atp5mc2 Atp5mc3 Atp6v1f Babam2 Bag2 Bag3 Bri3 Bsg Btg2 Bzw1 Ca3 Calm2 Canx Casq2 Cav1 Cavin2 Cavin3 Ccl2 Ccl5 Ccn2 Cd1d1 Cd36 Cd63 Cd74 Cdip1
Cdkn1a Cebpd Cfl1 Chchd3 Chordc1 Chrna1 Cidea Cisd1 Ckm Clic4 Clu Coa5 Col4a1 Copg1 Cops4 Cops9 Cox14 Cox5a Cox6a2 Cryab Csrp1 Csrp3 Cstb Ctdsp1 Ctla2a
Ctsd Cul3 Cuta Cxcl1 Decr1 Degs1 Dennd5a Dhrs7c Dnaja2 Dnajb6 Dot1l Dram2 Dsp Dus1l Dusp7 Eif4g2 Eif5 Eln Emc10 Enc1 Entrep1 Ergic1 Esd Ezr Fasn
Fbxw11 Fermt2 Fgf1 Fgl2 Fhl1 Fhl2 Fitm2 Flna Folr1 Fxr2 Gadd45a Gask1b Gdi2 Gfpt2 Git1 Gja1 Glul Gnb1 Gpm6a Gpx3 Gstp1 Hbs1l Hcfc1r1 Herpud1 Hfe
Hhatl Higd2a Hipk1 Hltf Hprt1 Hrc Hsf1 Hspb7 Hspb8 Htra3 Immt Irf7 Itga7 Itgb1 Itm2c Jkamp Kat2b Kdelr1 Kgd4 Kiaa1191 Klf9 Kmt5a Lamtor2 Laptm4b Ldha
Ldhal1 Lgals3bp Lmcd1 LOC100125365 LOC100910973 Ltbp4 Lynx1 Lypla2 Macrod1 Maf1 Manbal Mapk8ip1 Marchf6 Mbd3 Mdh1 Mfap5 Mfn2 Mgp Micos10 Mlip Mrfap1 Mrps16 Mrps5 Msrb1 Myadm
Myh9 Mylk3 Nap1l4 Ndufa10l1 Ndufa3 Ndufa5 Ndufaf8 Ndufb10 Ndufb11 Ndufs7 Nedd4 Nek9 Nexn Nptn Nr0b2 Nudt4 Olig1 P4hb Pck1 Pde4dip Pdk4 Pdlim1 Pdlim3 Pdrg1 Perp
Pfdn1 Pfkm Pgk1 Phospho1 Pi16 Pkig Plcg1 Plec Plekhb2 Plekhf1 Pnpla2 Ppp1r14c Ppp2ca Ppp2cb Ppp2r1b Prdx1 Prdx2 Prkag1 Psma1 Psme1 Tep1 Ptpn11 Rab11b Rab6a Rack1
Rad23b Rarres2 Rbpms Rcan2 Resf1 Retsat RGD1561181 Rhoa Rmnd5a Rnasek Rnf10 Rnf114 Rnf5 Rnps1 Rpl10 Rpl10a Rpl29 Rpl39 Rpp30 Rps15 Rps20 Rps3a Rpsa Rrad Rraga
Rtl8a S100a16 S100a4 Sdhd Sec22b Sec31a Septin2 Serf2 Sertad1 Sh3bgr Slc12a7 Slc25a20 Slc25a3 Slc25a4 Slc2a4 Slc38a2 Slc4a3 Sln Slpi Smpd1 Snw1 Snx3 Spink8 Srsf5 Ssr2
St3gal5 Stat3 Stmp1 Dst Sumo3 Swi5 Sypl1 Sytl2 Tagln Tagln2 Taldo1 Tcp11l2 Tfrc Tgm2 Thada Timm17a Timp4 Tle5 Tmed10 Tmem126a Tmem38a Tmem50b Tmem65 Tmod1 Tnfrsf12a
Tnfsf12 Tnni3 Tnni3k Tns1 Tomm22 Tpm4 Tppp3 Tpt1 Trim28 Trim63 Trim72 Tspan3 Ttc1 Tubb4b Ube2l3 Ube2z Ubqln4 Ucp1 Ucp2 Uso1 Usp14 Vdac3 Vegfa Wbp2 Wls
Xirp1 Ybx3 Zdhhc4 Zmat2

Down-regulated or lower (271):
Abcc1, Abhd18, Abi1, Acad8, Acadl, Acadm, Acads, Acadvl, Acat1, Acot13, Acta1, Actr10, Ada, Adora3, Afg3l2, Auh, Ahdc1, Aifm1, Ak3, Alas1, Alas2, Aldh6a1, Ankrd10, Apoa1, Apoo,
Araf, Atp2b1, Atp5f1a, Atp5pb, Atp5po, Banf1, Bckdhb, Bmpr2, Bms1, Bola1, Bola3, C1qbp, Camk2g, Card19, Cavin1, Ccdc141, Ccng1, Ccnt2, Cdc42, Cdc50a, Chst10, Churc1, Clic5, Cmbl, Cog3,
Col4a5, Col6a1, Coq10a, Coq3, Coq9, Cox17, Cox18, Cox7b, Cox8b, Cpd, Cpne3, Cpt1b, Cs, Cx3cl1, Cxxc5, Ddi2, Ddx6, Depp1, Dhrs11, Dlat, Dmac2, Dnpep, Dyrk2, Eci3, Esam,
Faap24, Fabp1, Fabp2, Fabp4, Fahd2a, Fam111a, Fam162a, Fblim1, Fbln5, Fbxw5, Fh, Fmc1, Fos, Fth1, Furin, Fyttd1, G0s2, Gadd45gip1, Galnt2, Gbe1, Gclm, Gda, Gfm1, Glod5, Gpc1,
Grpel1, H1f0, Hadh, Hibadh, Hikeshi, Hip1, Hnrnpk, Hrg, Hspa5, Hspa8, Hspb6, Hspe1, Ibsp, Igfbp5, Il6st, Inhbe, Irf2bpl, Ivd, Kcna2, Kcnt1, Klf4, Kmt2b, Lamp1, Ldb3, Ldhb,
Ldhd, Lias, Lmod2, LOC690109, Lrpprc, Ltap1, Map3k12, Mavs, Mccc1, Mcrip2, Mdh2, Me3, Mef2a, Mgat3, Mmp2, Mpc1, Mpp1, Mrpl16, Mrpl18, Mrpl28, Mrpl30, Mrpl42, Mrpl45, Mrpl53, Mrps23,
Mrps25, Mrps30, Mrps31, Mrps9, Msl2, Mtus1, Mxd4, Ndrg4, Ndufb5, Ndufb7, Ndufb8, Ndufs2, Ndufs6, Ndufv2, Nedd8, Ngdn, Nlgn2, Nme2, Nomo1, Nptxr, Nrep, Nsa2, Oxr1, Palm2akap2, Park7,
Pcca, Pccb, Pcmtd2, Pdp1, Pecr, Penk, Pgap6, Phlda1, Phpt1, Pklr, Plaat3, Plk2, Plpp3, Pmpca, Podxl, Pole4, Popdc2, Ppargc1a, Ppfibp1, Ppif, Ppp1r3c, Prap1, Prkd2, Prph, Prpsap2,
Psma4, Psma6, Psmb3, Psmb7, Psmc1, Psmd2, Qki, Rabl6, Rangrf, Rbbp7, Rbis, RGD1565889, Rpl23, Rpl32, Rpl6, Rps17, Rps19, Rps6, Rps8, Rrp7a, Rsl1d1, Rxrg, Samm50, Schip1, Scn1b,
Scn7a, Sdcbp, Sdhb, Selenof, Sert1, Sertad2, Sgcb, Smad5, Smap2, Snn, Sox18, Sparc, Spop, Src, Stard7, Stmn1, Stt3b, Suclg1, Tacr1, Tbca, Tie1, Timm10, Timm8a1, Tln2, Tmem11,
Tmem80, Tpm1, Trap1, Tsc22d4, Txlnb, Txnip, U2surp-ps1, Uba2, Ube2b, Ugp2, Uqcrc2, Urod, Usf2, Vps51, Wdr13, Wsb2, Xpo1, Ybx1, Zbtb7a, Zeb1, Zfp36l1
